Organism: Homo sapiens
Source: Enrichr library Proteomics Drug Atlas 2023
Set type: proteins whose abundance changes after treatment with a compound
Resource: https://www.nature.com/articles/s41587-022-01539-0

Up-regulated or higher (142):
- ATP5PF (ATP synthase peripheral stalk subunit F6)
- DAP (death associated protein)
- MRPL12 (mitochondrial ribosomal protein L12)
- PLEKHH1 (pleckstrin homology, MyTH4 and FERM domain containing H1)
- DMAC2L (distal membrane arm assembly component 2 like)
- TTBK2 (tau tubulin kinase 2)
- F13A1 (coagulation factor XIII A chain)
- IGFN1 (immunoglobulin like and fibronectin type III domain containing 1)
- AGAP2 (ArfGAP with GTPase domain, ankyrin repeat and PH domain 2)
- PMFBP1 (polyamine modulated factor 1 binding protein 1)
- ZCCHC24 (zinc finger CCHC-type containing 24)
- ETS1 (ETS proto-oncogene 1, transcription factor)
- CNTRL (centriolin)
- TPK1 (thiamin pyrophosphokinase 1)
- DDIT4 (DNA damage inducible transcript 4)
- KDM3A (lysine demethylase 3A)
- CLNS1A (chloride nucleotide-sensitive channel 1A)
- ACTB (actin beta)
- MYT1L (myelin transcription factor 1 like)
- TMUB1 (transmembrane and ubiquitin like domain containing 1)
- AP5Z1 (adaptor related protein complex 5 subunit zeta 1)
- TULP4 (TUB like protein 4)
- ADCY5 (adenylate cyclase 5)
- DENND3 (DENN domain containing 3)
- BET1L (Bet1 golgi vesicular membrane trafficking protein like)
- TIMM8A (translocase of inner mitochondrial membrane 8A)
- PFKFB1 (6-phosphofructo-2-kinase/fructose-2,6-biphosphatase 1)
- TIMM10B (translocase of inner mitochondrial membrane 10B)
- GSE1 (Gse1 coiled-coil protein)
- EPG5 (ectopic P-granules 5 autophagy tethering factor)
- MIS12 (MIS12 kinetochore complex component)
- SS18 (SS18 subunit of BAF chromatin remodeling complex)
- TIMM9 (translocase of inner mitochondrial membrane 9)
- TDRKH (tudor and KH domain containing)
- NHSL1 (NHS like 1)
- QSOX1 (quiescin sulfhydryl oxidase 1)
- KLHL23 (kelch like family member 23)
- FN1 (fibronectin 1)
- SPPL3 (signal peptide peptidase like 3)
- ARNT2 (aryl hydrocarbon receptor nuclear translocator 2)
- ALDH1A1 (aldehyde dehydrogenase 1 family member A1)
- NEB (nebulin)
- NOS1 (nitric oxide synthase 1)
- PRKX (protein kinase cAMP-dependent X-linked catalytic subunit)
- ASB3 (ankyrin repeat and SOCS box containing 3)
- CKM (creatine kinase, M-type)
- DPY30 (dpy-30 histone methyltransferase complex regulatory subunit)
- KCTD12 (potassium channel tetramerization domain containing 12)
- ICOSLG (inducible T cell costimulator ligand)
- PFKFB4 (6-phosphofructo-2-kinase/fructose-2,6-biphosphatase 4)
- HLA-E (major histocompatibility complex, class I, E)
- ABCB1 (ATP binding cassette subfamily B member 1)
- RNF13 (ring finger protein 13)
- ANGPTL4 (angiopoietin like 4)
- SLC4A3 (solute carrier family 4 member 3)
- PRSS8 (serine protease 8)
- PRR14 (proline rich 14)
- PTK2B (protein tyrosine kinase 2 beta)
- CPN1 (carboxypeptidase N subunit 1)
- PTBP1 (polypyrimidine tract binding protein 1)
- CEP76 (centrosomal protein 76)
- TP73 (tumor protein p73)
- MLLT6 (MLLT6, PHD finger containing)
- FTL (ferritin light chain)
- PROS1 (protein S)
- MNX1 (motor neuron and pancreas homeobox 1)
- PIWIL2 (piwi like RNA-mediated gene silencing 2)
- LSM5 (LSM5 homolog, U6 small nuclear RNA and mRNA degradation associated)
- LIPT2 (lipoyl(octanoyl) transferase 2)
- MCOLN3 (mucolipin TRP cation channel 3)
- TNIP2 (TNFAIP3 interacting protein 2)
- CASKIN1 (CASK interacting protein 1)
- SPATA33 (spermatogenesis associated 33)
- SIKE1 (suppressor of IKBKE 1)
- IFT52 (intraflagellar transport 52)
- EIF4EBP2 (eukaryotic translation initiation factor 4E binding protein 2)
- FEM1C (fem-1 homolog C)
- ZNF823 (zinc finger protein 823)
- FBXW7 (F-box and WD repeat domain containing 7)
- PDK1 (pyruvate dehydrogenase kinase 1)
- DDX46 (DEAD-box helicase 46)
- COMTD1 (catechol-O-methyltransferase domain containing 1)
- F10 (coagulation factor X)
- BHLHE40 (basic helix-loop-helix family member e40)
- SF1 (splicing factor 1)
- YBX3 (Y-box binding protein 3)
- MPI (mannose phosphate isomerase)
- ZNF200 (zinc finger protein 200)
- AKNA (AT-hook transcription factor)
- SFT2D3 (SFT2 domain containing 3)
- ZDHHC3 (zDHHC palmitoyltransferase 3)
- ZNF532 (zinc finger protein 532)
- ZNF566 (zinc finger protein 566)
- RAB40C (RAB40C, member RAS oncogene family)
- REV1 (REV1 DNA directed polymerase)
- KIAA1586 (KIAA1586)
- USP48 (ubiquitin specific peptidase 48)
- GJC1 (gap junction protein gamma 1)
- NMI (N-myc and STAT interactor)
- ZNF226 (zinc finger protein 226)
- NFYB (nuclear transcription factor Y subunit beta)
- CPLANE1 (ciliogenesis and planar polarity effector complex subunit 1)
- MT1F (metallothionein 1F)
- ALKBH5 (alkB homolog 5, RNA demethylase)
- ADAT2 (adenosine deaminase tRNA specific 2)
- SLC12A4 (solute carrier family 12 member 4)
- ADPRH (ADP-ribosylarginine hydrolase)
- MKRN3 (makorin ring finger protein 3)
- GNAZ (G protein subunit alpha z)
- STARD3 (StAR related lipid transfer domain containing 3)
- RCAN3 (regulator of calcineurin 3)
- BCO2 (beta-carotene oxygenase 2)
- ABCB4 (ATP binding cassette subfamily B member 4)
- RNF111 (ring finger protein 111)
- PRSS12 (serine protease 12)
- SMOX (spermine oxidase)
- HMBOX1 (homeobox containing 1)
- RCHY1 (ring finger and CHY zinc finger domain containing 1)
- CASZ1 (castor zinc finger 1)
- DBI (diazepam binding inhibitor, acyl-CoA binding protein)
- CNTLN (centlein)
- ADIRF (adipogenesis regulatory factor)
- IFIT3 (interferon induced protein with tetratricopeptide repeats 3)
- ANK2 (ankyrin 2)
- TTC33 (tetratricopeptide repeat domain 33)
- QTGAL (queuosine-tRNA galactosyltransferase)
- IL17RD (interleukin 17 receptor D)
- NQO2 (N-ribosyldihydronicotinamide:quinone dehydrogenase 2)
- DOLK (dolichol kinase)
- PPARD (peroxisome proliferator activated receptor delta)
- CPEB2 (cytoplasmic polyadenylation element binding protein 2)
- WDR19 (WD repeat domain 19)
- HNRNPU (heterogeneous nuclear ribonucleoprotein U)
- WIPI1 (WD repeat domain, phosphoinositide interacting 1)
- FAM117B (family with sequence similarity 117 member B)
- FMNL1 (formin like 1)
- MXRA7 (matrix remodeling associated 7)
- ZNF28 (zinc finger protein 28)
- ADPRHL1 (ADP-ribosylhydrolase like 1)
- CEP70 (centrosomal protein 70)
- ZNF639 (zinc finger protein 639)
- TCP11L1 (t-complex 11 like 1)

Down-regulated or lower (148):
- ZYX (zyxin)
- B2M (beta-2-microglobulin)
- INO80D (INO80 complex subunit D)
- RPIA (ribose 5-phosphate isomerase A)
- YAE1 (YAE1 maturation factor of ABCE1)
- WWC3 (WWC family member 3)
- DNAJC5 (DnaJ heat shock protein family (Hsp40) member C5)
- TFAP4 (transcription factor AP-4)
- PLAU (plasminogen activator, urokinase)
- TMEM39B (transmembrane protein 39B)
- FAM185A (family with sequence similarity 185 member A)
- FAM219B (family with sequence similarity 219 member B)
- TNPO2 (transportin 2)
- DOLPP1 (dolichyldiphosphatase 1)
- MYL12B (myosin light chain 12B)
- RALGAPA2 (Ral GTPase activating protein catalytic subunit alpha 2)
- RBP1 (retinol binding protein 1)
- TBC1D16 (TBC1 domain family member 16)
- GET4 (guided entry of tail-anchored proteins factor 4)
- TNNC2 (troponin C2, fast skeletal type)
- EEF1A1 (eukaryotic translation elongation factor 1 alpha 1)
- PSMA4 (proteasome 20S subunit alpha 4)
- SNRPC (small nuclear ribonucleoprotein polypeptide C)
- ABHD16A (abhydrolase domain containing 16A, phospholipase)
- CD81 (CD81 molecule)
- PPP4R4 (protein phosphatase 4 regulatory subunit 4)
- RAD51B (RAD51 paralog B)
- COX19 (cytochrome c oxidase assembly factor COX19)
- THAP9 (THAP domain containing 9)
- NRBP2 (nuclear receptor binding protein 2)
- STARD13 (StAR related lipid transfer domain containing 13)
- MTPAP (mitochondrial poly(A) polymerase)
- ERI3 (ERI1 exoribonuclease family member 3)
- SLC38A12 (solute carrier family 38 member 12)
- RNF7 (ring finger protein 7)
- STON2 (stonin 2)
- NDUFAB1 (NADH:ubiquinone oxidoreductase subunit AB1)
- CD9 (CD9 molecule)
- TMEM184A (transmembrane protein 184A)
- UBQLN1 (ubiquilin 1)
- SRSF9 (serine and arginine rich splicing factor 9)
- ZNF92 (zinc finger protein 92)
- SH3RF2 (SH3 domain containing ring finger 2)
- SLC41A3 (solute carrier family 41 member 3)
- TRAF3 (TNF receptor associated factor 3)
- AAMDC (adipogenesis associated Mth938 domain containing)
- ZNF169 (zinc finger protein 169)
- POLR2J (RNA polymerase II subunit J)
- RELT (RELT TNF receptor)
- FBXO4 (F-box protein 4)
- SLC49A4 (solute carrier family 49 member 4)
- HLA-A (major histocompatibility complex, class I, A)
- TESC (tescalcin)
- MPDU1 (mannose-P-dolichol utilization defect 1)
- TTLL4 (tubulin tyrosine ligase like 4)
- VPS26B (VPS26 retromer complex component B)
- HDDC3 (HD domain containing 3)
- CDC26 (cell division cycle 26)
- SLC7A2 (solute carrier family 7 member 2)
- SNED1 (sushi, nidogen and EGF like domains 1)
- EPDR1 (ependymin related 1)
- SLC38A7 (solute carrier family 38 member 7)
- NLRC3 (NLR family CARD domain containing 3)
- NXT1 (nuclear transport factor 2 like export factor 1)
- SLC25A40 (solute carrier family 25 member 40)
- ARF4 (ARF GTPase 4)
- NABP1 (nucleic acid binding protein 1)
- PLEKHG2 (pleckstrin homology and RhoGEF domain containing G2)
- GDPGP1 (GDP-D-glucose phosphorylase 1)
- PDXK (pyridoxal kinase)
- PEBP1 (phosphatidylethanolamine binding protein 1)
- STX1A (syntaxin 1A)
- FUBP1 (far upstream element binding protein 1)
- SYPL1 (synaptophysin like 1)
- COX10 (cytochrome c oxidase assembly factor heme A:farnesyltransferase COX10)
- CBY1 (chibby 1, beta catenin antagonist)
- EGFL7 (EGF like domain multiple 7)
- WDR26 (WD repeat domain 26)
- MED31 (mediator complex subunit 31)
- ATG2A (autophagy related 2A)
- ZEB1 (zinc finger E-box binding homeobox 1)
- UBE2W (ubiquitin conjugating enzyme E2 W)
- FBXW2 (F-box and WD repeat domain containing 2)
- ADGRV1 (adhesion G protein-coupled receptor V1)
- JDP2 (Jun dimerization protein 2)
- SMIM26 (small integral membrane protein 26)
- PCBD2 (pterin-4 alpha-carbinolamine dehydratase 2)
- ZNF268 (zinc finger protein 268)
- NPHP3 (nephrocystin 3)
- ANKRD10 (ankyrin repeat domain 10)
- ITGB1 (integrin subunit beta 1)
- CLTA (clathrin light chain A)
- TRPM7 (transient receptor potential cation channel subfamily M member 7)
- ZNF227 (zinc finger protein 227)
- MAST1 (microtubule associated serine/threonine kinase 1)
- SLC29A1 (solute carrier family 29 member 1 (Augustine blood group))
- PTGS1 (prostaglandin-endoperoxide synthase 1)
- TSPAN4 (tetraspanin 4)
- LRRC49 (leucine rich repeat containing 49)
- SLC1A4 (solute carrier family 1 member 4)
- NCSTN (nicastrin)
- SS18L1 (SS18L1 subunit of BAF chromatin remodeling complex)
- RAB30 (RAB30, member RAS oncogene family)
- PARP8 (poly(ADP-ribose) polymerase family member 8)
- SLC25A33 (solute carrier family 25 member 33)
- ENO1 (enolase 1)
- UQCR10 (ubiquinol-cytochrome c reductase, complex III subunit X)
- ADGRG6 (adhesion G protein-coupled receptor G6)
- ZNF692 (zinc finger protein 692)
- HMCN1 (hemicentin 1)
- BCL9 (BCL9 transcription coactivator)
- ZNF483 (zinc finger protein 483)
- AURKAIP1 (aurora kinase A interacting protein 1)
- C1GALT1C1 (C1GALT1 specific chaperone 1)
- DMD (dystrophin)
- CTDSP1 (CTD small phosphatase 1)
- PIGH (phosphatidylinositol glycan anchor biosynthesis class H)
- GALNT5 (polypeptide N-acetylgalactosaminyltransferase 5)
- LYST (lysosomal trafficking regulator)
- MTCH1 (mitochondrial carrier 1)
- RNF126 (ring finger protein 126)
- JPT2 (Jupiter microtubule associated homolog 2)
- TTN (titin)
- MAX (MYC associated transcriptional regulator X)
- H1-2 (H1.2 linker histone, cluster member)
- CDKN1B (cyclin dependent kinase inhibitor 1B)
- KMT2B (lysine methyltransferase 2B)
- CLCN3 (Cl-/H+ antiporter 3)
- TFAP2E (transcription factor AP-2 epsilon)
- YPEL5 (yippee like 5)
- XIRP1 (xin actin binding repeat containing 1)
- DDTL (D-dopachrome tautomerase like)
- ZSCAN26 (zinc finger and SCAN domain containing 26)
- HBA1 (hemoglobin subunit alpha 1)
- KDELR1 (KDEL endoplasmic reticulum protein retention receptor 1)
- SLC25A11 (solute carrier family 25 member 11)
- DAD1 (defender against cell death 1)
- METAP2 (methionyl aminopeptidase 2)
- GPBP1L1 (GC-rich promoter binding protein 1 like 1)
- ITPR2 (inositol 1,4,5-trisphosphate receptor type 2)
- CUBN (cubilin)
- ORC5 (origin recognition complex subunit 5)
- TMOD1 (tropomodulin 1)
- SLC41A1 (solute carrier family 41 member 1)
- CLDN7 (claudin 7)
- IFT56 (intraflagellar transport 56)
- MYH13 (myosin heavy chain 13)
- REV3L (REV3 like, DNA directed polymerase zeta catalytic subunit)

Gene list: LY 487379
